# 3hr nimesulide

Organism: Rattus norvegicus
Source: Enrichr library TG GATES 2020
Set type: genes differentially expressed in rat or human cells and tissues after a compound
Resource: https://toxico.nibiohn.go.jp/english/

Genes (187):
Acer2, Alas1, ALDR5, Ankrd33b, Anks4b, Anxa8, Ap1s2, Por, Arhgef19, Arrdc3, Arrdc4, Asl, Tat, Atp1b1, B4galt5, Baiap2l1, BCL2A1A, Bcl2l11, Brcc3-ps7, Btg2, C11h21orf91, C18h5orf63, C1h19orf12, C5h1orf210, Capg,
Ccr5, Cd53, Cd68, Cd74, Cd83, Cdkn1a, Cebpb, Clec4a3, Cnpl, Cops9, Coq10b, Cotl1, Cpt1a, Ctdspl, Ctss, Cybb, Cyp7a1, Dcaf13, Dipk1c, Dram1, Dusp1, Edem1, Eeig2, Egr1, Eif1a,
Enc1, Evi2b, Exo5, Fam117a, Fam149a, Fam222a, Fam89a, Fbxl17l1, Fcer1g, Fcgr3a, Fnip2, Fzr1, Gadd45b, Gbp2, Gbp7, Gls, Got1, Gpr146, Grem2, Hck, Hjv, Hrk, Hsdl2, Hykk, Icam1,
IFI211, Ifit2, Il6r, Insig1, Irf2bp2, Irs3, Itgal, Jun, Kank1, Kank2, Klf11, Klf15, Klf9, Lgals3, LOC100910973, LOC100912167, Lpar6, Lpin1, Ly6e, Ly86, Lyst, Mafb, Mcm10, Micu3, Mid1ip1,
Ms4a6a, Msn, Nceh1, Nfam1, Nfe2l2, Noct, Nudt4, Osgin1, P2ry2, Palmd, Pcdh18, Pdp2, Pkdcc, Pla2g12a, Pla2g4a, Plau, Plscr1, Polg2, Ppargc1a, Ppargc1b, Pptc7, Prkcb, Psat1, Ptgis, Ptgs1,
Ptprj, Pvr, Pxmp4, Rab30, Rapgef5, Rassf4, Rell1, Ripk2, Ripk4, Rnf39, Rnf8, Rsrp1, RT1-Da, RT1-Db1, RT1-S3, Rtn4rl1, Rtp3, Sdc4, Sds, Sesn2, Slc1a4, Slc25a15, Slc25a25, Slc25a29, Slc25a32,
Slc26a8, Slc38a2, Slc8a1, Slco1a6, Slfn5, Spring1, Spsb1, Stat1, Tap1, Tcf7l2, Tent4a, Tent5a, Tfec, Thoc5, Tifab, Tle1, Tmem268, Tmem51, Tnfaip8l1, Tob1, Topbp1, Tp53inp1, Tppp, Trib1, Trim47,
Tsku, Tspyl4, Tsr1, Ube2g2, Unc5cl, Wipi1, Wsb1, Xcl1, Xiap, Zeb2, Zfp354a, Zfp467
